LJP005 SKBR3 24H-NVP-BEZ235-0.12
Homo sapiens, Enrichr library LINCS L1000 Chem Pert

Set type: genes differentially expressed after treatment with a drug or compound
Resource: https://clue.io/

Up-regulated or higher (96):
- ABCA1 (ATP binding cassette subfamily A member 1)
- ACTA1 (actin alpha 1, skeletal muscle)
- AGR2 (anterior gradient 2, protein disulphide isomerase family member)
- AMIGO2 (adhesion molecule with Ig like domain 2)
- ANKRA2 (ankyrin repeat family A member 2)
- BACE2 (beta-secretase 2)
- CA12 (carbonic anhydrase 12)
- CCNG1 (cyclin G1)
- CCNG2 (cyclin G2)
- CD200 (CD200 molecule)
- CD99 (CD99 molecule (Xg blood group))
- CDH11 (cadherin 11)
- CDK7 (cyclin dependent kinase 7)
- CDKN1B (cyclin dependent kinase inhibitor 1B)
- CEACAM6 (CEA cell adhesion molecule 6)
- CIRBP (cold inducible RNA binding protein)
- CRISP3 (cysteine rich secretory protein 3)
- CST1 (cystatin SN)
- CTDSP2 (CTD small phosphatase 2)
- CTSL (cathepsin L)
- CYTH1 (cytohesin 1)
- DARS1 (aspartyl-tRNA synthetase 1)
- DEPTOR (DEP domain containing MTOR interacting protein)
- DLK1 (delta like non-canonical Notch ligand 1)
- DNAJC12 (DnaJ heat shock protein family (Hsp40) member C12)
- DRAM1 (DNA damage regulated autophagy modulator 1)
- DUSP4 (dual specificity phosphatase 4)
- EIF3D (eukaryotic translation initiation factor 3 subunit D)
- EIF4B (eukaryotic translation initiation factor 4B)
- ENPP1 (ectonucleotide pyrophosphatase/phosphodiesterase 1)
- ENPP4 (ectonucleotide pyrophosphatase/phosphodiesterase 4)
- FOXO3 (forkhead box O3)
- FXYD3 (FXYD domain containing ion transport regulator 3)
- GALNT7 (polypeptide N-acetylgalactosaminyltransferase 7)
- GBE1 (1,4-alpha-glucan branching enzyme 1)
- GCC2 (GRIP and coiled-coil domain containing 2)
- GLRX (glutaredoxin)
- GULP1 (GULP PTB domain containing engulfment adaptor 1)
- HBP1 (HMG-box transcription factor 1)
- HIVEP2 (HIVEP zinc finger 2)
- HLA-E (major histocompatibility complex, class I, E)
- HNRNPA1 (heterogeneous nuclear ribonucleoprotein A1)
- HNRNPD (heterogeneous nuclear ribonucleoprotein D)
- IDS (iduronate 2-sulfatase)
- IFI27 (interferon alpha inducible protein 27)
- IFITM1 (interferon induced transmembrane protein 1)
- IGBP1 (immunoglobulin binding protein 1)
- IMPDH2 (inosine monophosphate dehydrogenase 2)
- IRS1 (insulin receptor substrate 1)
- KLHL24 (kelch like family member 24)
- LCN2 (lipocalin 2)
- LXN (latexin)
- MAFF (MAF bZIP transcription factor F)
- MB (myoglobin)
- MGLL (monoglyceride lipase)
- MLPH (melanophilin)
- MMP9 (matrix metallopeptidase 9)
- MTSS1 (MTSS I-BAR domain containing 1)
- MVP (major vault protein)
- MYLK (myosin light chain kinase)
- NMI (N-myc and STAT interactor)
- OPTN (optineurin)
- OXTR (oxytocin receptor)
- PADI2 (peptidyl arginine deiminase 2)
- PDLIM3 (PDZ and LIM domain 3)
- PDLIM5 (PDZ and LIM domain 5)
- PLAU (plasminogen activator, urokinase)
- POLR1D (RNA polymerase I and III subunit D)
- PRAME (PRAME nuclear receptor transcriptional regulator)
- PTX3 (pentraxin 3)
- RAB13 (RAB13, member RAS oncogene family)
- RAP1GAP (RAP1 GTPase activating protein)
- RGS10 (regulator of G protein signaling 10)
- RIN3 (Ras and Rab interactor 3)
- RPL36 (ribosomal protein L36)
- RPS4Y1 (ribosomal protein S4 Y-linked 1)
- S100P (S100 calcium binding protein P)
- SAT1 (spermidine/spermine N1-acetyltransferase 1)
- SCGB2A1 (secretoglobin family 2A member 1)
- SH3BP4 (SH3 domain binding protein 4)
- SLC7A11 (solute carrier family 7 member 11)
- SNHG32 (small nucleolar RNA host gene 32)
- SOX9 (SRY-box transcription factor 9)
- SPDEF (SAM pointed domain containing ETS transcription factor)
- SQSTM1 (sequestosome 1)
- STAR (steroidogenic acute regulatory protein)
- STXBP2 (syntaxin binding protein 2)
- SWAP70 (switching B cell complex subunit SWAP70)
- SYNE3 (spectrin repeat containing nuclear envelope family member 3)
- TFF1 (trefoil factor 1)
- TFPI (tissue factor pathway inhibitor)
- TNNT1 (troponin T1, slow skeletal type)
- TSPAN5 (tetraspanin 5)
- VEGFC (vascular endothelial growth factor C)
- VIM (vimentin)
- WASHC4 (WASH complex subunit 4)

Down-regulated or lower (80):
ABAT, ACOT7, ADH1B, ALDH1A1, AMD1, BIRC5, C3, C4BPA, CCL19, CCNA2, CCND2, CCND3, CDC25A, CDC42, CDK1, CHEK2, CHRDL1, CKLF, CTNND1, CXCL13, CYP1B1, DCXR, DHCR24, DTL, EBP,
ENO1, EZH2, FASN, FCER1A, FEN1, GINS2, HSPA1A, HSPH1, ICMT, KCTD12, KPNA2, LAGE3, LBR, MALT1, MS4A6A, MYBL2, MYCBP, NAT1, NCAPD3, NDUFB2, NME1, NPY1R, PARP2, PCCB, PDZK1,
PELI1, PGRMC1, PHGDH, PNP, POLR2E, POLR3K, POSTN, PPIC, PRDX2, PYCR1, QDPR, RRM2, RTN1, SDF2L1, SFTPB, SFTPD, SMC1A, SNRNP25, SPP1, ST7, STMN1, STMN2, STRA13, SUB1, TCL1A,
TMX2, TUBA4A, TUBG1, ZMIZ1, ZWINT
